Organism: Homo sapiens
Source: CM4AI KOLF21J CRISPRi Gene Perturbation Atlas, Harmonizome

Up-regulated genes (276):
AADACL4, ABCB11, ABCB5, ABLIM3, ACSBG2, ADAMTS15, ADAT3, ADCK5, ADIRF, AGR2, AGT, AGTR1, AKR1D1, ALB, AMIGO3, APEX1, ARHGAP30, ARHGDIB, ARR3, ASTN1, ATP8A1, BPIFB1, C11orf16, C11orf42, C16orf78,
C17orf113, C1orf146, C5orf46, CATSPERZ, CCDC158, CCDC166, CCDC89, CCL25, CCN3, CDRT15L2, CELA2A, CES3, CFAP100, CFAP184, CFAP263, CFAP52, CH25H, CHD9NB, CIMIP6, CLCN1, CLEC18A, COMMD3, CPB1, CSMD1, CXCL16,
CXorf58, CYP26A1, CYP2A6, DACT3, DDC, DEFB134, DKK2, DLG3, DNAJC5B, DOK7, DRC1, DRP2, DSC1, DUSP5, ECM1, ELOVL3, EMB, ESPNL, F7, FAM177B, FAM43A, FAM9B, FASTKD4, FBXO47, FCGR1A,
FCN3, FCRL1, FGF22, FMO1, GAREM2, GCOM1, GDNF, GEMIN5, GLB1L, GOLGA6B, GOLGA8R, GPR52, GPR83, GPR87, GPRASP1, GSC, GSG1L2, GTF2IRD2, H2BC1, H2BC8, H2BW1, HAS1, HGFAC, HIC1, HIPK4,
HLA-DOB, HNF1B, HORMAD1, ICAM5, IGF1, IL12RB2, IL17D, IL40, IL5, INSL3, IRF2, ITGA8, KCNE1, KCNJ10, KCNK10, KCNK3, KCNK7, KCNS2, KCNT1, KLHL33, KLK4, KLRF1, KRT17, KRT86, LAMB3,
LBHD1, LCT, LORICRIN, LRRC46, LRRC72, LTB, LURAP1L, LYZ, MAJIN, MAS1, METTL23, MGAM2, MIA, MINAR2, MIP, MISP3, MMP19, MMP3, MMRN1, MOG, MUC13, MUC6, MX2, MYOM1, NAP1L5,
NLRP1, NPIPB7, NR1D1, NR1I3, NR5A1, NRROS, NTRK1, NUDT18, ODAPH, OGFOD1, OPRM1, OR2AG2, OR2D2, OR2L2, OR52H1, OR52L1, OR56A1, OR56A4, OR5P3, OSTN, OVGP1, P2RX1, P2RY13, PABPC1L2A, PADI3,
PAPOLB, PAQR6, PAX8, PCDH8, PCDHGA11, PDCD1, PDZD9, PGBD2, PGK1, PHKG1, PIWIL1, PLB1, PLS1, PLSCR2, PNLDC1, PPM1M, PPP2R5A, PRDM16, PRDM7, PRG4, PRSS21, PRSS33, PRSS55, PSCA, PTGER4,
PTGFR, PTGS2, PTPN22, PVALEF, RAI1, RAPSN, RGL1, RNF227, RPA4, RXFP2, SAXO5, SCARF1, SCARF2, SCRG1, SEL1L2, SH2D6, SIGLEC9, SIRPB1, SLAMF6, SLC10A6, SLC1A5, SLC22A11, SLC24A4, SLC2A5, SLC44A4,
SLC6A20, SLC6A4, SLC9A2, SLFNL1, SLITRK1, SNAP23, SNAPC3, SOAT2, SPATA46, SPATC1, SPDYE2B, SPDYE4, SPMIP8, SQOR, SYCP3, SYNE3, SYT5, SYTL4, TAF7L, TAS2R46, TBC1D3L, TCEA3, THOC6, THTPA, TLR5,
TM4SF20, TMEM101, TMEM129, TMEM151A, TMEM236, TMEM91, TMPRSS15, TPSD1, TREML1, TRIAP1, TRMT112, TSGA13, TSPAN5, TTLL2, UBXN10, UPK1A, VMO1, VSX1, VTCN1, WFDC8, WNK2, WNT3A, XKRX, ZCRB1, ZNF396,
ZNF776

Silenced gene: EID2B
